# ethotoin

Organism: Homo sapiens
Source: DSigDB
Evidence: expression signature from Connectivity Map microarrays

Down in HL60 cells (24):
- BCAT1 (branched chain amino acid transaminase 1)
- BUB1 (BUB1 mitotic checkpoint serine/threonine kinase)
- CASP2 (caspase 2)
- COPA (coat protein complex I subunit alpha)
- DBT (dihydrolipoamide branched chain transacylase E2)
- DDX3X (DEAD-box helicase 3 X-linked)
- DHX9 (DExH-box helicase 9)
- ERLIN1 (ER lipid raft associated 1)
- GNA13 (G protein subunit alpha 13)
- GNS (glucosamine (N-acetyl)-6-sulfatase)
- HSPA4 (heat shock protein family A (Hsp70) member 4)
- LYST (lysosomal trafficking regulator)
- MAT2A (methionine adenosyltransferase 2A)
- MCL1 (MCL1 apoptosis regulator, BCL2 family member)
- MFNG (MFNG O-fucosylpeptide 3-beta-N-acetylglucosaminyltransferase)
- NEK2 (NIMA related kinase 2)
- PRPF31 (pre-mRNA processing factor 31)
- RPE (ribulose-5-phosphate-3-epimerase)
- SERPINB10 (serpin family B member 10)
- SLC7A6 (solute carrier family 7 member 6)
- TM9SF1 (transmembrane 9 superfamily member 1)
- TNFRSF10B (TNF receptor superfamily member 10b)
- TRRAP (transformation/transcription domain associated protein)
- XPO7 (exportin 7)

Up in HL60 cells (9):
BMP15, KCNJ5, KCNQ1DN, PHF2, RPL37A, SIX3, SLC6A8, SPRR2B, SPTAN1

Down in PC3 cells (7):
- ATM (ATM serine/threonine kinase)
- FUS (FUS DNA/RNA binding protein)
- GINS4 (GINS complex subunit 4)
- SEC22B (SEC22 homolog B, vesicle trafficking protein)
- TRMT2B (tRNA methyltransferase 2B)
- ZNF264 (zinc finger protein 264)
- ZNF652 (zinc finger protein 652)

Up in PC3 cells (5):
COL6A1, CSTF2T, CTSZ, PPBP, PPP3R1
